Organism: Homo sapiens
Source: Enrichr library RNAseq Automatic GEO Signatures Human
Set type: genes differentially expressed between conditions of a GEO RNA-seq study

Up-regulated or higher (250):
ABTB2, ACKR2, ACOX3, ADA, ADAMTS6, ADCY7, ADGRA2, ADGRF4, ADGRG1, AFAP1L2, AHNAK2, ALS2CL, AMZ1, ANGPTL4, ANKLE2, ANO6, ARK2N, ATXN1, BCOR, BEND7, BGN, BHLHE40, BLOC1S2, BMP1, BMPR2,
C1orf198, C5orf46, CARD14, CDC42SE1, CDH2, CDKN2B, CELSR1, CGB7, CGB8, CHST3, CLTCL1, CNN1, COL16A1, COL1A1, COL1A2, COL4A1, COL4A2, COL4A3, COL5A1, COL5A2, COL8A2, COMP, CSDC2, CSF1R, CTIF,
CUX2, CXXC5, CYP24A1, DCBLD1, DIXDC1, DLC1, DNAJB2, DNAJB5, DNM1, DOCK10, DPY19L1, DZIP1L, EIF4A3, ELK3, EPB41, EPHB2, FBLIM1, FBLN2, FBLN5, FHOD3, FN1, FNDC3B, FOXS1, FRMD6, FURIN,
GABARAPL1, GADD45A, GDF6, GFPT2, GLIS2, GLIS3, GLS, GRB10, GRB7, GRIN2D, GXYLT2, HAPLN3, HNF4A, HTRA1, ID3, IGF2BP3, IGFBP3, INAVA, INHBA, INPP4B, ITGA11, ITGAV, JUNB, KANK1, KANK4,
KCNA7, KCTD11, KDM6B, KIF26B, KLF10, KLF7, KRT17, LANCL2, LBH, LDHA, LIMS1, LMCD1, LOX, LPAR5, MAP3K4, MAP7D1, MAST3, MATN3, MBOAT2, MDFI, MEDAG, MEGF6, MET, MEX3B, MFSD12,
MICAL2, MICALL1, MLXIP, MMP14, MT1X, MTHFD1L, NAV1, NCOR2, NDST1, NEDD9, NTF4, NUAK1, NUPR1, NXPH4, ODAPH, P2RY2, P4HA2, PACSIN2, PACSIN3, PALLD, PALM, PCDH1, PCED1B, PDGFA, PDGFB,
PDXK, PDZD2, PEA15, PFKFB3, PGM2L1, PHLDB1, PID1, PIEZO1, PIM1, PITPNM3, PLCXD2, PLEK2, PLEKHA1, PMEPA1, PNMA1, POLR1G, PORCN, PPARD, PPP1R13L, PPP1R3B, PRICKLE2, PRRX2, PTPRE, PTPRF, PTPRJ,
PTPRK, QPCT, RAI14, RARA, RASL12, RP11-382A20.3, RUSC2, S1PR5, SAMD11, SCARB1, SCD, SEC14L2, SEMA7A, SERINC2, SERPINE1, SGK1, SGPL1, SIM2, SIRPA, SKI, SKIL, SLC13A5, SLC2A8, SLC35F2, SLC38A5,
SLC39A14, SLC46A3, SLC4A2, SLC7A1, SLC7A5, SMAD6, SMAD7, SMTN, SNAI1, SNAI2, SPACA6, SPARC, SPDL1, SPECC1, SPHK1, SRC, SSBP3, STC1, STK38L, TAGLN, TAX1BP3, TCF7, TGFBI, THBS1, TINAGL1,
TMCC1, TMEM268, TNC, TNFAIP8, TNFRSF12A, TNFSF9, TNK2, TNS1, TNS4, TPM1, TPM4, TRIP10, TSPAN2, TUBA4A, TUFT1, TYRO3, UCK2, ULK1, VASN, WNT5B, XBP1, YIPF5, YPEL2, ZFP36L1, ZNF697

Down-regulated or lower (250):
AASS, ABCA3, ABCC4, ACADSB, ACOX2, ADD3, ADGRG6, AGR2, AHR, AIFM2, AIG1, ALDH3A2, ALDH3B1, ALDH6A1, AMOT, ANK1, ANKEF1, ANKRD20A5P, ANKRD28, ANKRD33B, ANXA1, APOLD1, AREG, ARHGAP29, ARHGAP35,
ARRB2, ASIC1, ASPH, ATP8B1, AVPI1, B3GALNT1, B4GAT1, BAG1, BCAM, BCL2L1, BUB1, C1orf115, C5, C9orf152, CAVIN2, CD47, CDC25B, CDC42EP4, CDK15, CDKN2C, CHAMP1, CILK1, CITED2, CLDN10, CMBL,
CNKSR3, CNTNAP1, COL8A1, CPA4, CPEB4, CRACR2A, CRIM1, CXADR, CYP26B1, CYP39A1, DAB2, DAGLA, DAPK1, DBNDD1, DBNDD2, DCLRE1A, DDX60, DENND2A, DIS3L, DMTN, DNAJC6, E2F2, ECT2, EDNRA, EFEMP1,
EFHC1, ELOVL6, ENDOD1, EPB41L4B, ERI2, ERMP1, EXOC6, FAM107B, FAM8A1, FN3K, FNBP1, FOXA2, FRMD3, FYCO1, GFRA1, GLDC, GOLGA1, GPD1L, GSTM4, GYG2, HERC5, HEXIM1, HINT3, HMMR, HSPA1B,
HSPA4L, HTR1B, IL7R, INHBB, ITGB8, KAT2B, KCNK5, KIAA1217, KIF20A, KLHL4, LGALS8, LGALSL, LIMA1, LPCAT1, LPIN1, LRRC37A4P, LRRC8B, LRRC8D, LRRN4, MAGEF1, MAP2K6, MAP3K5, MARCHF9, MAST4, MBP,
MCCC1, MEGF9, MGAT4A, MINDY1, MKNK2, MMP24, MMUT, MOK, MPP1, MTMR10, MXD3, MYBL1, MYEF2, MYO18A, MYO5C, MYOF, NABP1, NEDD4L, NKD2, NNT, NPM2, NR2F2, NRP1, NTHL1, NTN4,
NUDT4, NUDT4B, NUDT4P2, NUF2, OARD1, ODC1, PAK6, PARD6B, PARP4, PBX1, PDE5A, PELI2, PFKM, PGPEP1, PHF19, PIK3R3, PLAAT4, PLK2, PLS1, PPL, PPM1H, PPM1L, PRICKLE1, PSPH, PTGER4,
PTPRG, PXMP4, RAB17, RAB27B, RAB3D, RACGAP1, RASSF5, RASSF8, RCN1, RCSD1, REPIN1, RGCC, RGS3, RMND5B, RNF43, RP1-152L7.5, RTKN2, SACK1D, SASH1, SCEL, SECTM1, SEMA3A, SEMA6D, SERPINB1, SERPINB9,
SERTAD2, SH3BP4, SH3D19, SLC12A6, SLC16A6, SLC1A1, SLC25A30, SLC43A3, SMARCA2, SMIM10, SMPD3, SNTB1, SNX2, SOCS2, SORBS2, SPATA13, SPEF2, SPTSSB, SQOR, SRSF8, SSX2IP, STX3, TACC2, TBC1D8, TCN2,
TFPI, TGFBR2, TGFBR3, THEM6, THRB, TNFAIP2, TNFRSF1B, TP53INP1, TRAF4, TRAM2, TRAPPC9, TSPAN13, TWSG1, TXNIP, TYSND1, UGCG, VAMP5, WFS1, WLS, WSCD1, ZBED10P, ZBED3, ZBTB7C, ZDHHC23, ZNF395

Gene list: Cholangiocytes Treated Tgfbeta GSE145253 1
Study: GSE145253
